Organism: Homo sapiens
Source: Enrichr library RNAseq Automatic GEO Signatures Human
Set type: genes differentially expressed between conditions of a GEO RNA-seq study

Up-regulated or higher (250):
HSPE1 SMS CSRP1 UQCC3 NDC80 CCT5 GPAT3 EIF3I AHCYL2 EWSR1 NAA15 STIP1 KRT4 EI24 WDR77 CCNYL1 RANBP9 ENO1 CEP170B NME1 ALYREF RAN ZNF629 BOLA3 DNAJA1
RUVBL1 AKT1 B3GALT5 SET CALM1 PLK1 ELOA SSRP1 KRT78 UBE2S C1QBP CENPA AP1B1 ACTL6A COTL1 CCT6A NECTIN4 IFRD1 HYLS1 NIP7 PSMD11 KMT5A ARMC8 CEACAM6 NOP2
MEST PUM3 ABCF1 AURKA HSPD1 EIF4G1 DHCR24 TRIM28 TIMCC PTGES ASCC3 KPNA2 SETD3 SNRPD3 NSUN2 CDCA8 SERPINH1 SRD5A3 NPM1 KARS1 PHLPP2 SMAGP SPTB YWHAH EZR
CDV3 FOXM1 CCT2 RPL7L1 PDLIM1 PA2G4 ABCF2 CDKN3 VRK1 FH ANGPTL4 PTGES2 NQO1 PGAM5 CDC42EP4 IGFBP3 TUBA1C MIS18A CTSC TUBB4B PPP1R12B FASN ATP1B3 ODC1 ACOT7
MT2A ANKRD40 TOP2A TNFRSF12A BRI3BP FARP2 ATF5 DKC1 NUCLEOLIN ANP32A SLC25A5 TSR1 SRM SHCBP1 ZNF496 POP1 DLGAP5 TOMM40 CNBP EIF4G2 PABPC4 GOT2 EZH2 EIF5 FRG2EP
TRAP1 MRPL3 LDHA PFKFB3 RANBP1 DAG1 ADGRF1 MT-CO2 LETM1 DKK1 GPATCH4 EBNA1BP2 ALDOA JPT1 NECTIN1 PBK GMPS RPS6KA4 SLC7A6 PSMC1 CCT3 CHD1L SLC25A13 DHRS9 NCAPH
HSP90AA1 SMAP2 TCP1 BIRC5 TCOF1 PGK1 RP11-343C2.11 CENPN NUDC HMGCS1 MDH2 LYN DUSP5 IRAK1 GTSE1 PRR11 PSMD14 HNRNPC GRPEL1 POLR3C JADE2 GTF3C6 PSMB2 LYAR CCT7
S100A2 MCU CSE1L RNF115 THAP12 RNF145 ID1 CCDC85C MAP2K3 DYNLL1 TSHZ1 SYT12 SNRPF FOSL1 PSME3 MRPL47 RFFL GCLC KIF4A TUBA1B DSG1 AREG DNAJC2 NOL6 FAM162A
TACC3 TPX2 CCNB1 ANXA1 IFRD2 KNSTRN SLC27A4 KIF23 TFDP1 SERPINB1 TRAFD1 HK2 CTPS1 ANKRD52 SLC39A8 BRCC3 ARHGAP11A ZNF395 TCHP NETO2 VCP CHD4 KIF20A HNRNPAB EFTUD2
IPO4 FBP1 ATAD3B HSPA8 MAPKAPK3 TNC BUB1 HSP90AB1 NUP188 GPI ADRM1 CENPE HOPX TPM3 TIGAR CORO1A TENT5C CDC20 CDCA2 NCAPG EIF5A CSTB GSR PTTG1 S100A6

Down-regulated or lower (250):
CHD2 CD9 GOLGA7B UBE2H MEGF6 TUBA4A CLDN4 GABARAPL1 MMP9 CALCOCO1 HLA-C KLHL24 ZBTB40 THBS3 MUC1 PCLO P2RY6 PHLDB2 LENG8 PROS1 NET1 F3 FER1L4 SPINT1 ITM2C
CAVIN2 CD40 GABBR1 CD74 LAMA3 LTBP2 UNC5CL CST6 FAXDC2 MAPK11 TMEM132A PGGHG WBP1 TNFRSF14 NOP53 ATP2B4 ALDH2 PNRC1 NBR1 SYNPO ORAI3 TSC22D1 DNASE1L1 HEG1 LINC03040
TYMP TAP1 NBPF14 BMF FHL2 EIF4B FN1 ZNF608 C1orf21 CREB3L1 TINAGL1 DUSP4 WFDC2 KIF3C PSMB9 CBLB CENPT UXS1 MXD4 THEMIS2 MYH16 BTN3A1 CELSR1 BATF PRDX5
CIMAP1B NIBAN1 LTBP4 GPC4 CAMKK1 SCNN1A C6orf15 ATP10D MACF1 PDGFRL ATG16L2 TCEAL3 SEZ6L2 CHST15 SYNE2 ABC7-42404400C24.1 EPPK1 JUNB LIPH CDK18 NBPF15 RASA4 PLEKHG4B ATG9B COXFA4L3
KRT81 CRIP2 FBXO32 AZGP1 IL17RD SERPINA1 KLC4 CBS ICAM1 CERCAM KIFC3 LCP1 KRT7 MAPK8IP3 GDPD5 LGALS9 SLC2A12 SLC25A37 SLC44A4 NFATC4 AHNAK2 GALNT6 CLSTN3 PLAU ABCA2
LTBP3 CRIM1 P2RX4 TMC4 PMEPA1 PSORS1C1 TIMP2 DNAH5 SH3BP4 LRP1 LAMC2 HSD3B7 SBF2 SLC17A9 TP53INP2 TAPBP MBNL2 ABTB1 PBXIP1 TGM2 RXRB CCN1 DENND3 TNFAIP3 HSPG2
PRSS16 DNAJB2 IL32 ALPK1 VEGFA KRT86 LAMB3 PTMS FADS2 DHX40 PPARD PRRT2 CLDN3 MB KDR PRSS22 HLA-B FAM174B PLPP2 PTK7 TMSB4X LAMB2 NFKB2 PROCR PTPN14
FBXO2 DGAT2 ALDH3B1 AGO4 MXRA8 GRN TGFB1 CD99L2 FAM157A NCF2 ADGRF4 MYO1D RNASE4 AC013461.1 UBD NBPF11 FAT4 PIM1 CMTM3 ABTB2 TANC2 GBP2 YPEL5 PHF21A PTPRG
FRMD6 B4GALNT3 IGFBP4 LMCD1 MTURN SLC39A10 SEMA7A LITAF HBP1 RAB11FIP1 TACSTD2 BCAM ANKLE2 RND1 NBL1 KCNN4 TP53I3 SLC4A8 ITGA2 G0S2 AMOTL2 CEP68 TPCN1 ABCA1 PHLDB1
ALS2CL MAP1B THSD7A ANO9 ZSWIM4 ULK1 CTSA MMP14 THBS1 AKT3 CRISPLD2 LTB MYL9 TCN2 COL6A2 ZNF76 HLA-A SORL1 PIK3IP1 CD82 MAGED2 ANXA8 YPEL3 MUC16 SLC12A4

Gene set: Crispri-Mediated Disease-Associated Loci Regions GSE145529 1
Study: GSE145529
